Organism: Homo sapiens
Source: Harmonizome dataset Carcinogenome Chemical Perturbation Carcinogenicity Signatures
Set type: small molecule perturbation
Association: gene-small molecule perturbation associations by differential expression of gene following small molecule perturbation
Measurement: gene expression by L1000 assay

Increased expression (9):
- TSPAN6 (tetraspanin 6)
- MSRA (methionine sulfoxide reductase A)
- SPAG4 (sperm associated antigen 4)
- DDX10 (DEAD-box helicase 10)
- DCUN1D4 (defective in cullin neddylation 1 domain containing 4)
- RPS6KA1 (ribosomal protein S6 kinase A1)
- EDEM1 (ER degradation enhancing alpha-mannosidase like protein 1)
- RFX5 (regulatory factor X5)
- CTNNAL1 (catenin alpha like 1)

Decreased expression (4):
TM9SF3 TXNDC9 DNAJA3 GDF15

Set: CRCGN015_MCF10A.WT.HP_24H:F10
cyclohexylamine.hcl 101.47 um perturbation at 24 h in MCF10A.WT.HP (Carcinogenome)
